# NEO1

Organism: Homo sapiens
Source: CM4AI KOLF21J CRISPRi Gene Perturbation Atlas, Harmonizome

Up-regulated genes (233):
NDUFAF4, INIP, REELD1, SSH1, ADGRB3, ENTREP3, UBE2J1, ARPP21, DNAJB5, CD93, GC, CD38, FXYD3, KLK4, GAL3ST2, PLA1A, UTS2B, TLR6, IRAK1, GTF2A1L, NYAP2, MSGN1, SELPLG, TMPRSS7, HPS3,
SAMD14, SERPINB8, GBP1, CSAG1, CX3CR1, C11orf91, GPC5, OXT, PBOV1, TUBB8, EXOC3L4, OR52N5, PPP1R3A, TSPAN32, TM6SF2, PRSS57, ZSWIM2, ARGFX, TRADD, ZC2HC1B, PNOC, LY6G5C, CFL1, LRCOL1, CFAP47,
FAIM2, SIDT1, PTPRH, ACCSL, ALOX5AP, SERPINA11, FKBP1C, PATE2, AQP8, GFI1, RTL8B, PERM1, PEAK3, SPINK13, SST, NIPA1, PRND, IZUMO4, THBD, AZGP1, OR2V2, VWF, C1orf53, INAFM2, ABCC9,
EXOC8, HMGN3, HAMP, AJM1, TMEM273, IGFALS, FAM153A, SLC8A2, CSE1L, GBA3, LILRA4, CES4A, LY6G6D, MYPN, LCN12, ITK, MPP4, CALCOCO2, LCNL1, ACVRL1, ZNF556, HJV, ADGRF5, FAM240C, PRRC2A,
CLXN, CA5A, SFTPD, TRIM73, PHF24, NRG1, DLX6, ADAM7, ELANE, KIF22, OR2B11, HTD2, CERT1, PDE7B, BAD, ITGA10, FAM221B, ABCC3, NEU4, CDON, LOC128125822, CYP3A4, CACNG1, GNG13, BLID,
B4GALNT1, CIMIP2B, GJB5, NDST4, CALM1, SSNA1, GPR21, RGS9BP, C2orf78, EIF2B1, NOTCH2NLB, OR9H1, NLRP4, S100A2, MAGEA2, ANKS1A, ADAM2, ZNF852, OR2A25, HAO1, ASCL2, MYOM2, PRDM12, MARCOL, TMEM191C,
DMRT3, STOML1, IGFL2, UBE2L5, AP1M1, CCDC170, PON1, RBM39, PRKAG2, VTN, KLK7, HLF, LRRC73, COX7A1, SLC26A1, IFITM2, CT55, MAGEA12, ZACN, TMEM88, OR2A1, MNX1, COL4A1, CYP3A43, MOB4,
TRIM41, SPAG7, ZEB1, MLC1, TFG, TBC1D9B, FMR1NB, VIT, CBR4, CITED2, OR6B1, CCDC198, RPA4, VMP1, EDN3, FOXF1, CDIP1, LYSMD3, SLC25A34, TRPM5, MOS, AQP6, SMIM35, CSTF2, GMNC,
OR13C3, P2RX1, SPATA31C1, CYYR1, BRD7, SLC16A10, ATXN2L, TSPAN1, ACR, IRX5, CEACAM19, SMC6, SMIM22, PRH1, ZNF629, ZNF737, SLC22A24, ENDOU, SDR16C5, DDA1, KRT222, OR13A1, OR10A3, GNG8, C8orf74,
DMBT1, KRT16, SMIM7, HES2, PITX1, POU4F1, MXRA8, GNLY
